Set: CRCGN015_MCF10A_48H:E19
Species: Homo sapiens
Database: Harmonizome dataset Carcinogenome Chemical Perturbation Carcinogenicity Signatures
Description: n,n??=-diacetylbenzidine 102.27 um perturbation at 48 h in MCF10A (Carcinogenome)
Set type: small molecule perturbation
Association: gene-small molecule perturbation associations by differential expression of gene following small molecule perturbation
Measurement: gene expression by L1000 assay

Increased expression (56):
WIF1, MYLK, SARS2, AUNIP, ELAC2, SNAP25, ZW10, GFOD1, IRS2, ABCB6, ATP5F1A, ATP8B4, IKZF1, ARRB2, AKAP12, NPTX2, HCLS1, SRMS, DLK1, IFFO1, ATXN10, ATAD5, ATP8A2, MEOX2, ACP3,
ZNF180, POLR1B, P4HB, BCS1L, FLT3, SYNGR1, YBX1, RPP25, FNDC4, GDPD5, JMJD7, SERPINH1, DSCC1, WDR45B, SCHIP1, ZIC1, WRAP73, SNRPN, CD33, DOCK2, ARHGDIB, ATP6V1G2, NUBP2, AHSA1, PSAT1,
PKIG, PTPN9, STK32B, SCG2, NETO2, ITGB2

Decreased expression (55):
- RPA3 (replication protein A3)
- DIPK1A (divergent protein kinase domain 1A)
- PSMD10 (proteasome 26S subunit, non-ATPase 10)
- CCNB1 (cyclin B1)
- C1GALT1 (core 1 synthase, glycoprotein-N-acetylgalactosamine 3-beta-galactosyltransferase 1)
- PPP2R3C (protein phosphatase 2 regulatory subunit B''gamma)
- STXBP2 (syntaxin binding protein 2)
- WASHC3 (WASH complex subunit 3)
- ZNF12 (zinc finger protein 12)
- NUDT1 (nudix hydrolase 1)
- KRT14 (keratin 14)
- HMG20B (high mobility group 20B)
- ZDHHC4 (zDHHC palmitoyltransferase 4)
- RSPH10B2 (radial spoke head 10 homolog B2)
- EIF3B (eukaryotic translation initiation factor 3 subunit B)
- MIOS (meiosis regulator for oocyte development)
- CYTH3 (cytohesin 3)
- TM9SF3 (transmembrane 9 superfamily member 3)
- RAD17 (RAD17 checkpoint clamp loader component)
- DNAAF5 (dynein axonemal assembly factor 5)
- COXFA4 (cytochrome c oxidase associated subunit FA4)
- TEAD1 (TEA domain transcription factor 1)
- MSMO1 (methylsterol monooxygenase 1)
- PALLD (palladin, cytoskeletal associated protein)
- CKS2 (CDC28 protein kinase regulatory subunit 2)
- BCCIP (BRCA2 and CDKN1A interacting protein)
- GIN1 (gypsy retrotransposon integrase 1)
- COX17 (cytochrome c oxidase copper chaperone COX17)
- AK6 (adenylate kinase 6)
- NFIL3 (nuclear factor, interleukin 3 regulated)
- MRM2 (mitochondrial rRNA methyltransferase 2)
- CEBPZ (CCAAT enhancer binding protein zeta)
- ZBED5 (zinc finger BED-type containing 5)
- AMZ2 (archaelysin family metallopeptidase 2)
- TMEM187 (transmembrane protein 187)
- SLC16A6 (solute carrier family 16 member 6)
- BORCS6 (BLOC-1 related complex subunit 6)
- IQCE (IQ motif containing E)
- AIMP2 (aminoacyl tRNA synthetase complex interacting multifunctional protein 2)
- EIF2AK1 (eukaryotic translation initiation factor 2 alpha kinase 1)
- CMC2 (C-X9-C motif containing 2)
- COX6A1 (cytochrome c oxidase subunit 6A1)
- TRADD (TNFRSF1A associated via death domain)
- PRSS8 (serine protease 8)
- SETD5 (SET domain containing 5)
- SLC28A2 (solute carrier family 28 member 2)
- COX7B (cytochrome c oxidase subunit 7B)
- ARHGEF5 (Rho guanine nucleotide exchange factor 5)
- LOC107986346 (mitochondrial import receptor subunit TOM7 homolog)
- CDPF1 (cysteine rich DPF motif domain containing 1)
- NDUFA7 (NADH:ubiquinone oxidoreductase subunit A7)
- TRMT61B (tRNA methyltransferase 61B)
- DDX10 (DEAD-box helicase 10)
- AFTPH (aftiphilin)
- SETD1A (SET domain containing 1A, histone lysine methyltransferase)
